# LIMK2

Organism: Homo sapiens
Source: Harmonizome dataset LINCS L1000 CMAP CRISPR Knockout Consensus Signatures
Set type: gene perturbation
Association: gene-gene associations by differential expression of gene A following perturbation of gene B
Measurement: gene expression by L1000 assay

LIM domain kinase 2. There are approximately 40 known eukaryotic LIM proteins, so named for the LIM domains they contain. LIM domains are highly conserved cysteine-rich structures containing 2 zinc fingers. Although zinc fingers usually function by binding to DNA or RNA, the LIM motif probably mediates protein-protein interactions. LIM kinase-1 and LIM kinase-2 belong to a small subfamily with a unique combination of 2 N-terminal LIM motifs and a C-terminal protein kinase domain. The protein encoded by this gene is phosphorylated and activated by ROCK, a downstream effector of Rho, and the encoded protein, in turn, phosphorylates cofilin, inhibiting its actin-depolymerizing activity. It is thought that this pathway contributes to Rho-induced reorganization of the actin cytoskeleton. At least three transcript variants encoding different isoforms have been found for this gene. [provided by RefSeq, Jul 2008] (NCBI Entrez Gene Database, 3985)

Increased expression (250):
CHAC1, PCNA, ASS1, ATF3, CDKN1A, EPCAM, HSPA6, TOX3, PLAAT3, TFPI2, PPP1R15A, LSM5, HSPA1A, GULP1, CHGB, ACP5, IER5, SCGB2A1, NVL, EGR1, MAP4K4, FIS1, DDIT3, H1-2, BEX4,
ASNS, AMIGO2, ATF4, IRS2, HMOX1, SPR, SERPINB2, EIF2S3, CRYAB, KRT7, SST, SLC18A1, TSPAN8, HSPB1, UTP14A, SRC, CRIP1, ABCG2, IFI27, ADM, TSPAN1, GADD45A, KRT19, EFNA1, IDH3B,
BTG1, GRB7, TNIP1, GAB2, PFDN4, PTEN, HTATIP2, HSPA8, BMP2, MYRF, ST18, GOLT1B, PRAME, TFRC, FOLR1, UPP1, TP53I3, INHBA, CYP4B1, ZEB2, CEBPG, INSM1, ENPP2, H2BC12, SNRPG,
THBS2, STX3, TCTA, FOSL2, FA2H, RRAGC, CHIC2, CNIH4, PLIN2, CLDN3, ABCA8, CITED2, SMAD7, COG7, KLF4, MDK, IGFBP6, MID1IP1, IL1B, ACP1, SELE, MMP3, HMGA1, S100P, PPP1R14B,
BTG3, FTH1, C21orf91, ADIRF, AKAP12, SHC1, SLC38A2, AVPI1, MCTS1, CKS1B, MISP, ATP6V0D1, CD52, GALNT3, SLC3A2, RPS27L, GARS1, AREG, H2BC5, P4HA2, PSMA6, EDN1, KRT18, PFDN5, TFDP2,
INA, REG1A, EXT1, UBFD1, DNTT, MAFF, CYB5R2, ZFP36, H2AC8, ADH1B, NR4A2, JUNB, DNAJB1, SCGB1D2, ZBTB10, CTNNAL1, MALL, MVP, TRAF3IP2, RRAGD, DCN, NR4A1, CLEC3B, SCN3A, CREM,
BUD31, NR4A3, IL6, CTSK, INAVA, SARS1, PMAIP1, DSTN, STK26, DNALI1, DDRGK1, IL1A, CIAO2B, CCN5, SNRPB, ZNF165, RHOF, CDH1, QRSL1, USP3, AK1, CLDN7, PEX13, UXT, RSL1D1,
GAS6, CDC42, IFT20, RGS2, GPRC5A, MAPKAPK5, CHST11, SERPINB8, IL33R, PRSS8, HSP90AB1, ADAMTS1, ELF3, PTP4A1, AMOTL2, CCL20, GALNT14, STX4, SNRPB2, KLHL24, MLF1, HK2, CYTIP, SUPV3L1, EZR,
FOSB, COX7A2L, AKR1B1, COX7A2, ITCH, TPRKB, CHGA, PPFIBP2, COL11A1, MAP1LC3B, MRPS16, IFIT3, ISG20, PTGES, REL, UFD1, ESRP1, TGIF1, PELI2, JUP, RRAD, ARL4A, KLF11, ZC3H12A, PCK1,
SDC4, RNF7, FKBP11, EIF3I, SMAD3, USP15, RALA, JCHAIN, SLC7A5, CCNG2, ARPC4, KRT8, MRPL18, SQSTM1, ATP5F1E, NFKBIA, ABHD17B, RNASE1, DMAC2L, ZNF394, TNFRSF12A, HTRA1, KLK5, MKLN1, SLC2A3

Decreased expression (250):
IGFBP5, HMGCS1, SELENOP, SIRT3, SUB1, CHI3L1, HS2ST1, HNRNPA3, FGFR3, MGP, S100A2, ATP2A2, GLUL, LYZ, NUSAP1, CXCL9, POLE2, MMP9, TNC, SFRP1, KIF20A, EIF4G1, MEIS2, C7, KRT5,
NBPF10, CCL19, GBP1, TARDBP, CD302, DPYD, MYBPC1, TIMP3, CSF2RB, PURA, PAFAH1B1, A2M, PCYOX1L, ACSL5, PRKD3, ADARB1, TMT1A, SMARCA1, PCP4, ABHD2, C1RL, ENTPD4, COL1A2, ALB, DMD,
TSFM, NAV2, NFIB, NR2F2, SERPINA1, ELP1, AGPAT5, KRT6A, KIF11, CIT, LTBP1, NRN1, SERPINB3, HACD3, ADD3, CD163, DCPH1, BGN, PCCA, ADAM19, NOTCH2, SLCO2B1, MPZL2, CDCA4, SORD,
ICMT, MCCC2, CFI, USP32P2, SORL1, NSDHL, CD74, ANGEL2, FAM120A, PDLIM3, KIF18B, SACS, SEC14L1, CD14, IFITM2, F2R, ACAD8, ANKRD46, CCDC47, ST6GAL1, XPO7, CADPS2, EEF1AKMT3, CD164, IKBKE,
ELOVL2, SAA4, GGH, OPA1, HYOU1, C1R, KANK2, TFF3, IDH2, RPIA, LRBA, WIPI1, NUCKS1, PUS7, FOXC1, NOTCH2NLA, SLC39A14, WWC3, IGF2BP3, TCN1, MATN2, EPAS1, PLSCR4, TIA1, TFPI,
ASPH, ALDH1A3, STEAP3, HMGB3, SCD, SERPINB4, GSTM3, MAP3K5, ZNF512B, POGLUT2, ARHGDIB, CDC7, MYH10, SIPA1L1, MARCKSL1, CYFIP1, IRS1, UAP1, SLC39A6, CYP4F3, AQP3, ZNF185, SLC47A1, SPRR1B, ABCC10,
PSD3, SLC24A3, CBR4, NCAPD3, TMEM45A, PRF1, NTRK2, BCHE, TTN, MTHFD1, TTC3, ITIH2, ANXA6, PLXNC1, SHCBP1, SPARC, CPE, TSPAN5, HAMP, STOM, RIDA, GATM, SERPINE2, CKAP2, MPHOSPH9,
ABAT, TXNIP, TNKS, HOPX, APLP2, CP, COL4A5, DLGAP5, PDZD8, VSNL1, SKP2, RARRES1, DHCR24, ADORA2B, SLC35D1, SHMT1, ATP11B, SEMA3C, MGAT2, ANP32E, GOLGA8A, SLCO1B3, ANP32A, IL2RB, SYNE2,
CLEC7A, HCLS1, NCAM1, EHBP1, PRKDC, KIF15, ETNPPL, NPM3, TAPBP, APPBP2, COL5A1, SLC46A3, ITGB2, OIP5, SYPL1, CROCCP2, NDRG2, PKP1, HMGB1, TRPS1, MOXD1, EFEMP1, TYK2, LAPTM5, MIA3,
CSF1R, DLK1, CAMKK2, NPTX1, WWTR1, NFIC, MLEC, FBN2, PIGB, C3, LEF1, CARD8, CREB3L2, TIPRL, PTDSS1, ATM, GCLC, AASDHPPT, PSIP1, FKTN, LPP, PPP1R2, ENO2, C2CD5, SRPRA

Link: https://ncbi.nlm.nih.gov/gene/3985
